# Verapamil_NCI-H596

Organism: Homo sapiens
Source: Harmonizome dataset Tahoe Therapeutics Tahoe 100M Perturbation Atlas
Set type: drug perturbation
Association: gene-drug perturbation associations by differential expression of gene following drug perturbation
Measurement: gene expression by RNA-seq

Verapamil perturbation in NCI-H596 cell line (Tahoe Therapeutics)

Increased expression (100):
- GAPDH (glyceraldehyde-3-phosphate dehydrogenase)
- HSP90B1 (heat shock protein 90 beta family member 1)
- UBA6 (ubiquitin like modifier activating enzyme 6)
- FTL (ferritin light chain)
- NAP1L1 (nucleosome assembly protein 1 like 1)
- HSP90AA1 (heat shock protein 90 alpha family class A member 1)
- GOLGA4 (golgin A4)
- MDM2 (MDM2 proto-oncogene)
- UBC (ubiquitin C)
- S100A10 (S100 calcium binding protein A10)
- FOSL1 (FOS like 1, AP-1 transcription factor subunit)
- ZFP36L1 (ZFP36 like 1 zinc finger CCCH-type)
- HSP90AB1 (heat shock protein 90 alpha family class B member 1)
- TPR (translocated promoter region, nuclear basket protein)
- MYOF (myoferlin)
- MXI1 (MAX interactor 1, dimerization protein)
- EGLN1 (egl-9 family hypoxia inducible factor 1)
- EFNA5 (ephrin A5)
- MT2A (metallothionein 2A)
- AP2B1 (adaptor related protein complex 2 subunit beta 1)
- NAMPT (nicotinamide phosphoribosyltransferase)
- NPM1 (nucleophosmin 1)
- ARFGEF2 (ARF guanine nucleotide exchange factor 2)
- MAP3K2 (mitogen-activated protein kinase kinase kinase 2)
- PRRC2C (proline rich coiled-coil 2C)
- SPAG9 (sperm associated antigen 9)
- MAP1B (microtubule associated protein 1B)
- ALCAM (activated leukocyte cell adhesion molecule)
- TOP1 (DNA topoisomerase I)
- FLNB (filamin B)
- YAP1 (Yes1 associated transcriptional regulator)
- FTH1 (ferritin heavy chain 1)
- RPL12 (ribosomal protein L12)
- USP34 (ubiquitin specific peptidase 34)
- RBM39 (RNA binding motif protein 39)
- RASA2 (RAS p21 protein activator 2)
- ITGB1 (integrin subunit beta 1)
- DLC1 (DLC1 Rho GTPase activating protein)
- PAN3 (poly(A) specific ribonuclease subunit PAN3)
- FUS (FUS DNA/RNA binding protein)
- ENO1 (enolase 1)
- STK24 (serine/threonine kinase 24)
- RLF (RLF zinc finger)
- CALU (calumenin)
- RPS12 (ribosomal protein S12)
- CANX (calnexin)
- RPL9 (ribosomal protein L9)
- NDRG1 (N-myc downstream regulated 1)
- GNAS (GNAS complex locus)
- ERRFI1 (ERBB receptor feedback inhibitor 1)
- PTMA (prothymosin alpha)
- ZFAND3 (zinc finger AN1-type containing 3)
- OGA (O-GlcNAcase)
- KTN1 (kinectin 1)
- RICTOR (RPTOR independent companion of MTOR complex 2)
- RPL4 (ribosomal protein L4)
- KMT2E (lysine methyltransferase 2E (inactive))
- ELL2 (elongation factor for RNA polymerase II 2)
- PCBP2 (poly(rC) binding protein 2)
- COPA (coat protein complex I subunit alpha)
- LCOR (ligand dependent nuclear receptor corepressor)
- PPFIBP1 (PPFIB scaffold protein 1)
- HOOK2 (hook microtubule tethering protein 2)
- LMO7 (LIM domain 7)
- TMSB10 (thymosin beta 10)
- MATR3 (matrin 3)
- SLC2A3 (solute carrier family 2 member 3)
- JARID2 (jumonji and AT-rich interaction domain containing 2)
- GPRC5A (G protein-coupled receptor class C group 5 member A)
- SAMD4A (sterile alpha motif domain containing 4A)
- PUM1 (pumilio RNA binding family member 1)
- P4HB (prolyl 4-hydroxylase subunit beta)
- ZMYM2 (zinc finger MYM-type containing 2)
- RPLP2 (ribosomal protein lateral stalk subunit P2)
- BHLHE40 (basic helix-loop-helix family member e40)
- PGK1 (phosphoglycerate kinase 1)
- TRIO (trio Rho guanine nucleotide exchange factor)
- RBM25 (RNA binding motif protein 25)
- TENT2 (terminal nucleotidyltransferase 2)
- ADNP (activity dependent neuroprotector homeobox)
- LOC112694756 (uncharaterized LOC112694756)
- PTPRJ (protein tyrosine phosphatase receptor type J)
- HSPA5 (heat shock protein family A (Hsp70) member 5)
- PSME4 (proteasome activator subunit 4)
- ANXA1 (annexin A1)
- N4BP2L2 (NEDD4 binding protein 2 like 2)
- ASAP1 (ArfGAP with SH3 domain, ankyrin repeat and PH domain 1)
- HNRNPU (heterogeneous nuclear ribonucleoprotein U)
- CTNNA1 (catenin alpha 1)
- RSF1 (remodeling and spacing factor 1)
- VMP1 (vacuole membrane protein 1)
- VIM (vimentin)
- CTNND1 (catenin delta 1)
- RAI14 (retinoic acid induced 14)
- CLTC (clathrin heavy chain)
- SLC38A1 (solute carrier family 38 member 1)
- ZNF292 (zinc finger protein 292)
- PCM1 (pericentriolar material 1)
- SYT1 (synaptotagmin 1)
- USP9X (ubiquitin specific peptidase 9 X-linked)

Decreased expression (100):
IGF2, CD55, PLCB1, EGFR, MYO1E, ASPH, NALF1, MDGA2, RNF213, ATXN1, INHBA, TPT1, ZBTB20, SMYD3, FMNL2, MAGI2, AGAP1, GPC6, NF1, PSD3, LAMB3, PPP3CA, PALM2AKAP2, FNDC3B, HERC4,
MAML3, SEPTIN9, KDM2A, GBE1, EXT1, WASF2, FMN1, HMGA2, BBX, RPL35A, MMP1, TENM3, MED13, ARIH1, MAP4K4, IFIT2, AKAP9, KMT2C, AKAP12, PITPNC1, COL1A1, RAB1A, FAM13A, IGF2BP2, KANSL1,
NFAT5, DDX1, FBXW7, UBE2K, ZCCHC7, RAB10, PDE10A, SERPINE1, RPLP0, BPTF, DCBLD2, LAMA4, IGF1R, NR3C1, MAML2, MARK3, DSCAM, RPL34, MBD5, RPLP1, IMMP2L, PRKCA, PTPRM, WNK1, TFG,
RAD51B, GNPDA1, RUNX1, ROBO2, RERE, PARD3, PIBF1, MCL1, RBPJ, MMAB, DOCK5, NEDD4L, BIRC6, TBL1XR1, BASP1, PDE8A, RPS6KA3, FN1, MYCBP2, PKM, AKT3, ATP13A3, NT5C3A, SERPINA1, MACF1
